Organism: Homo sapiens
Source: Enrichr library LINCS L1000 Chem Pert
Set type: genes differentially expressed after treatment with a drug or compound
Resource: https://clue.io/

Up-regulated or higher (13):
PRAF2, ADH5, NOTCH1, NRG1, C2CD5, INTS9, KCNQ2, ASRGL1, CDH3, DECR2, CCDC30, CTSL, ARID4B

Down-regulated or lower (15):
ETF1 AKR1C1 EHD1 CPNE6 BCR ABCA6 ADAMTS2 ATXN7L1 ASIC2 CENPM RAB11FIP2 ABCA5 FN1 CLDN3 AQP1

Gene list: CPC014 PC3 6H-BRD-K97764662-10.0
